CRCGN016_MCF10A.TP53.M_24H:P21
Homo sapiens, Harmonizome dataset Carcinogenome Chemical Perturbation Carcinogenicity Signatures

o,o-dimethyl s-[2-(methylamino)-2-oxoethyl] dithiophosphate 11.23 um perturbation at 24 h in MCF10A.TP53.M (Carcinogenome)

Set type: small molecule perturbation
Association: gene-small molecule perturbation associations by differential expression of gene following small molecule perturbation
Measurement: gene expression by L1000 assay

Increased expression (681):
COMP, WIF1, COL11A1, AGR2, TGFB3, MNAT1, PROS1, TRAPPC11, DNAJB2, RNF111, CADM1, KIT, RSF1, LYN, C5, BET1, SLC25A13, PPFIA4, GATAD1, GPR183, PKIG, ASPN, LGMN, ZNF451, GRK3,
TPO, MEF2C, GOLGA8F, EYA3, DDN, ATAD2B, ST3GAL5, EPHA4, BMP4, CDK8, GUCY1B1, RHOBTB1, RNASE6, SETD6, HPGDS, PDGFRL, NUDT11, SUPT3H, SLC5A6, P2RY6, TXNL4B, MORC3, FLCN, CILP, FKBP14,
FAM117A, NFKBIE, CRY2, PHYHIP, KLHL3, COL5A2, TBC1D31, FRS2, DHX57, GDF9, GPC4, TRAF6, TENM4, ZNF274, TMEM268, DNAJC24, BRIX1, WDR7, METTL2A, AIRIM, SRC, ESF1, GHR, TG, MATN3,
CDC73, UVRAG, OMD, ZNF280D, TPSAB1, PXDNL, SLC12A6, HIVEP1, NOX4, RAP1A, MAP9, LDOC1, KRIT1, SMNDC1, TIPRL, LOC128966622, HIRA, DACT1, STXBP3, LZTR1, REV1, ADGRF5, GABRA1, CHST10, BDH1,
GUSB, ZSCAN16, TAF2, PSG7, FAM124B, EFR3B, PRSS23, ITGB1BP2, MAFK, TTC27, NEMF, STAT5B, PPP1R12B, ZNF280B, NLK, C2CD3, COL5A1, TOGARAM1, DDAH1, RAB27A, LRRC15, TYW1, CLPX, RALA, RNF2,
FCGR1A, VASH2, KRABD4, TESMIN, CNNM1, SMURF2, GLB1L, LYRM9, PTK7, ACAA1, AKT3, AP3M2, CACNA2D3, FOS, CDKN2AIP, ADGRA2, BCAS2, CD69, CDK20, SLC30A4, HLA-DMA, CABYR, RINT1, WNT3, RSPH6A,
ZNF8, EOGT, SYNE1, ZNHIT6, KRT38, NANOS2, CCDC70, GSAP, CCN5, BMP2K, CNKSR1, PTPRD, BIN2, POSTN, VPS54, ADAM9, EMSY, ETV6, CTSK, TEC, RPH3A, COL8A2, PANX1, PAGE4, USP20,
SERPINF1, MPHOSPH10, LOC122526780, CYP7B1, HSD17B11, GOLGA8N, ROS1, SOX5, GATA3, SACM1L, RFPL2, MXRA5, PTGIS, ZNF260, AHCTF1, ARPP21, AOC2, PJA1, RIPOR2, PARM1, CDH18, MMP13, THBS2, TRAPPC8, IPCEF1,
HSD17B6, NFATC4, GAPDHS, EIF4ENIF1, NELL1, KCNC3, ZNF85, LTN1, KCNN2, EIF2AK3, PAK1IP1, CCR1, FUBP3, CETN3, BRS3, DNAJB14, FAM3C, ARID4B, PRELID3A, OPRK1, SLC26A4, DNAJB9, KERA, FN3K, GUCY1A1,
TIMM8A, MPIG6B, RAP1GAP, HINFP, RNF208, HOXA6, MYO1F, GCC2, TXK, BNIP2, ST3GAL1, NCOR1, PRKAB2, PLEKHO1, GTPBP8, RYR3, SKI, TAF11, PLA2G15, HDAC9, GLMN, L2HGDH, TAB1, PLS3, NKX2-1,
FBXL18, GNG13, AGK, CAND2, CELF2, MYLK, RLN2, WNT8B, ZNF143, TNFSF4, EGF, RLF, TRIM24, CRYGD, GNA14, IFT74, MINPP1, CCDC91, GSG1, PI15, KRT33B, CCN4, TCTA, ERCC6, MTSS2,
MMP2, CRYM, SENP6, ROBO1, MRPL44, PDGFD, SCN2B, SIDT1, CXCR4, CXCL14, UBE2D1, CREB5, EDNRA, TCP10L, ZNF652, CD300C, HPS4, TNMD, PHF21A, FCER1A, HIP1, MS4A2, CDADC1, DNTTIP2, CDK3,
ZNF562, KMT2D, ZNF506, SULF1, ITGAX, PTGER4, LGALS12, ZNF74, CT55, POLI, LIPT1, IFRD1, CCL2, CEBPZ, SPRY1, RRAGB, ROPN1B, GCLC, CYP24A1, CST4, PRND, ARMCX2, PLXDC2, RECQL, VPS45,
AVL9, CNGB3, STYK1, LMO3, CPED1, TRMT13, PRR7, PER2, H2AJ, SMCHD1, PSG4, DNAAF8, ITGA8, CITED1, CHRNA1, PLAAT1, THAP12, GUCY1A2, EFCAB6, CLDN4, COL11A2, LY86, PPM1B, SLC6A16, IFNA6,
YEATS4, ZNF493, BCOR, GGPS1, EIF4G3, ENC1, DRC11, RAB11FIP5, DEPDC5, PTCD1, DRD4, PILRA, STAP1, STAT4, TULP2, SLC14A2, APBA2, CHORDC1, CISD1, NCDN, ATP2C1, ZNF460, MLLT3, SCNN1D, GPATCH1,
MEGF8, NLGN3, COL14A1, PIWIL2, KLHL29, KIN, ZNF669, CA14, ACTR8, OVOL3, APOBR, VRK2, URB2, SMURF1, UBXN2B, RNF19B, GAL3ST4, ZKSCAN7, RBM48, YIPF4, BBIP1, RBFOX2, NEK4, AGAP1, GPATCH2,
TTBK2, HILPDA, TBX3, LUM, MAD2L1, DDX60, LOC128966601, INPP5J, DGCR2, TMEM50A, MYO5A, CEP112, CHFR, TMA16, FAM8A1, FBXL2, TIMP3, HTR1B, INSIG2, GPATCH2L, OR12D2, PHAF1, KCNJ4, AMELY, TBX5,
MMP23B, TVP23B, CSH2, RNF41, OCM2, GDAP2, RDH14, OBP2B, PKN1, TESPA1, HYAL4, IMPACT, ITGB7, HLA-DPA1, CHST2, ZNF696, SCAI, NID2, CTSO, DTNB, CPA4, SMAD7, FAM120C, FGA, CD38,
FCF1, LRRC17, KCNJ8, STK38L, DEPTOR, ZNF142, FMOD, ALDH1A1, TMEM158, SNX27, PLA2G7, ZNF367, GABRA4, PLOD2, IFFO1, ZNF135, ISOC1, HUS1, FIS1, AURKC, MMUT, TLR4, VGLL4, RPGRIP1, SCARF1,
PUS7, ARMC8, MANBA, ATP8B4, CYP39A1, TBC1D22B, WNT2, GPX5, SLC4A1AP, DOP1A, DNMT3A, LYRM1, MARK1, EMC2, INPP5B, HNRNPCL1, PTGS2, HERC3, COLQ, TSPYL5, LCP2, EXPH5, LRRC32, ITSN2, APOE,
RWDD3, TSHR, ALG8, DYRK3, RNF103-CHMP3, TMEM248, CSHL1, HHEX, DGKI, PPM1H, TNP1, PMFBP1, SLC16A4, PCDHGA5, TRIM11, MTMR3, LHX2, BUB1B, PSG3, ODR4, IQCE, ARHGEF9, TTC17, IFT54, NUDT19,
ZNF223, PTGDR2, CACNB4, NMRK1, ENTPD5, MRPL19, ZMYM6, ADAMTS3, AFF3, TRMT11, ITGAM, ASTN1, TMEM106B, NUP42, PPARD, LONRF3, ZNF334, TSKS, ZPBP, SP4, SDHAF3, ZSCAN18, NT5C2, KIF26B, GH1,
PLXDC1, LAIR1, BBS1, PIGL, XIAP, PHACTR1, E4F1, THUMPD2, KIF17, EPPIN, FOXE1, BRDT, NFE2L3, RPAP2, TNFAIP6, PSIP1, CNKSR2, GGTLC1, LMOD1, OSR2, ATP6V0A2, ACSM3, GNL3L, LILRA1, EREG,
GTF2IRD2B, EPHX3, ZNF780B, SPIN2B, ZBTB18, COL10A1, ZNF710, PIK3C3, GEMIN7, CERT1, HPCA, GRM2, NDEL1, USP27X, BCL7B, P3H3, KHK, OXR1, KIAA0408, CD101, MCTP2, PDE5A, SYTL2, RDH8, PCP4,
ZNF276, FCGR2A, SLC5A7, ITPR1, CTBS, ZNF112, CDK5R1, ARHGAP15, SPANXB1, EPB41, ZNF136, RUNX1T1, CAVIN1, THY1, APOBEC1, COL16A1, MGAT4C, BACH2, TCN2, COG5, OR7C1, TRIM52, UTP18, PTPN4, PDE11A,
TLK2, DENND2D, TBX19, ZNF225, RCAN3, GINS1, PDCL3, MPP2, IQGAP2, ZNF442, MAU2, PRKACB, CCDC30, ABCC10, KCNJ12, DFFB, MYBPC2, OTUD3, VPS53, NEU3, DCK, TRIM46, CCL7, DCAF17, ACP5,
SCN8A, FANCF, IGSF6, SLCO1B3, ECHDC2, AMOT, YRDC, DEFB126, SLC22A14, MS4A5, LDHAL6B, CREBL2, KDM5B, DPH2, ITGA1, PIAS4, WDR44, TCEAL9, LILRA6, RASGRF1, ARHGAP6, DNAL4, TMEM151B, SLC7A7, YOD1,
ZFP69B, SMIM29, FGR, GTF2E2, ANGPTL2, TDRKH

Decreased expression (361):
ETFB PSMB8 CDK4 DDIT4 ATP6V0B PUF60 MT2A MT1X KRT14 VAT1 COX8A POLR2I HSD17B10 ADGRE5 UFM1 SDHB PSMD2 TUBA4A TCERG1 CD81 FABP5 ANXA2 PFN1 NFKBIA BLCAP
TM9SF3 TUFM STUB1 MSN MRPS16 GFUS PLK1 TNIP1 HSPA8 PGAM4 SEC61A1 PLOD3 SLC7A5 MVP CDCA4 CD44 G3BP1 AKT1 PPP6R1 UQCRC1 DGAT1 HSPD1 OXA1L GRN ABCF3
TKT LOC112694756 PPP2R1A GNAI2 ATP5F1B AATF ARL6IP4 CSK MRPS2 ECH1 CAPNS1 TECR LRP10 INTS3 MAPKAPK3 HSPB1 UQCR10 SH3D19 CANT1 PSME2 COX6A1 RNF167 NME2 CDC25B TM9SF2
AP2M1 SLC25A46 MRPL12 PSMD8 STOML2 NDUFB11 TFDP1 AXIN1 P4HB ARFIP2 PIH1D1 DCTN4 PRMT5 PAFAH1B3 CCT3 HARS1 ATF5 DCTN3 RPN1 VCP ILK C1QBP MAPK3 ETHE1 ACOT7
POLD4 ATP5PD PTOV1 CIRBP MPST COX6B1 PSME1 ATP5F1A ATOX1 HGS TRIM28 TMSB10 CARHSP1 PGM1 ATP5MC3 TWF2 DTD1 SSR2 GUK1 HLA-G HLA-B DDB2 PARP1 GPS1 TMBIM6
RABAC1 NUP85 ATP5MC1 DYNLRB1 SPAG7 TIMP1 NDUFS2 MRPL24 MTA1 USF2 HACD3 UBE2S MZT2B LAGE3 NUDC NDUFA13 PSMB6 CCT7 JPT1 HACD2 ORMDL2 SNF8 PMF1-BGLAP TMEM147 GRHPR
APPL2 ZYX CCNI MZT2A UQCRQ AAR2 EEF1A2 RBM42 SYNE2 ASF1B WDR83OS NDUFS8 MGST3 NDUFB7 UBE3C ENTREP3 GPAA1 PNPO CCT5 TBCB PSMB1 DNAJB1 TSPAN3 EVL SLC22A5
CEBPA RPL8 RPL18A LAMTOR2 CLIC4 SNX17 MRPL23 ITPRID2 FAM53C LARP1 SMARCD2 MACIR NDUFV2 PLCB3 UCKL1 TBCA UQCRFS1 CIAO2B UROS MAGED2 TMEM160 YIF1A ANO10 LASP1 TCOF1
TRPC4AP AP2S1 KLC1 KIF2C EIF4G1 BOLA2B MGLL ACTN4 ANKRD10 EIF2B5 RUVBL1 CH25H HSP90AA1 ATP5F1D INF2 ALG5 MGAT4B CABIN1 SYNM NAP1L4 EIF3CL RUVBL2 MRPL30 RBM10 APEH
CRIP2 ACO2 TMED10 SEPTIN10 RPLP0 HOXC6 ZDHHC24 RAN S100A9 NHP2 SLC25A5 COX7C ALG3 DCTD UBC SLC1A5 CDPF1 DLGAP3 OAZ1 DYNC1H1 HLA-C ENO1 HSPBP1 ESYT1 SORBS3
HPS6 SLC3A2 RPLP1 SNRPF MPDU1 PRPSAP1 ARPC5L NDUFV1 MICALL1 FASTKD5 WASF2 CLTA ST6GALNAC4 IARS2 PSMB7 ATF4 H3-3B CUEDC2 PMP2 TSR3 GIPC1 PITPNM1 ITGA6 EMD MAP4K4
SIRT2 NHERF1 RNASEH2A MDH1 MGMT PSMC4 FURIN MRPS7 FTSJ1 PRDX1 PHB2 CAPN2 PSMC3 PGLS PRRC2A ALDH7A1 ANP32B SIRT7 FLNA NPLOC4 NCAPD2 DCTN2 S100A4 GYS1 R3HCC1
PARP4 COX5B IGBP1 AVPI1 NDUFS3 SEMA4D PACS2 WDR76 REEP4 MT1H NDUFS7 SLC25A3 HNRNPUL1 CLINT1 SNRPA RPL30 FAU SLIRP UBE2M RPS9 CLTB RNF187 HNRNPAB RPL27A XPNPEP1
KDELR1 CTSG GRWD1 TOP6BL TBC1D10B CARM1 EIF3K TUBB4B PIEZO1 GSTP1 DAD1 CHMP6 DEAF1 PRCC H1-10 CDKN1C COX7B MKI67 GOLPH3 SQOR ARGLU1 AHSA1 DOLK LRRC41 CARMIL1
USP5 CALR PRMT1 F8A2 PRCP GADD45GIP1 EIF4A3 FKBP5 MYBL2 MID1IP1 TACO1
